Organism: Homo sapiens
Source: DSigDB
Evidence: expression signature from Connectivity Map microarrays

Down in HL60 cells (3):
CCL2 KTN1 VEGFA

Up in HL60 cells (16):
- TMT1A (thiol methyltransferase 1A)
- TSC22D3 (TSC22 domain family member 3)
- MAFB (MAF bZIP transcription factor B)
- CPD (carboxypeptidase D)
- CCL20 (C-C motif chemokine ligand 20)
- SDC2 (syndecan 2)
- KLF9 (KLF transcription factor 9)
- FKBP5 (FKBP prolyl isomerase 5)
- DUSP1 (dual specificity phosphatase 1)
- AREG (amphiregulin)
- THBS1 (thrombospondin 1)
- IL1R2 (interleukin 1 receptor type 2)
- NFKBIA (NFKB inhibitor alpha)
- ACSL1 (acyl-CoA synthetase long chain family member 1)
- ADORA3 (adenosine A3 receptor)
- CD163 (CD163 molecule)

Down in PC3 cells (3):
- IL1B (interleukin 1 beta)
- CYP1B1 (cytochrome P450 family 1 subfamily B member 1)
- PLAU (plasminogen activator, urokinase)

Up in PC3 cells (13):
MT2A, PLAT, NNMT, NAV2, SNAI2, EFNB2, MT1F, MT1X, MT1H, SCNN1A, ANGPTL4, DUSP1, MT1HL1

Down in ssMCF7 cells (4):
GUSBP3, GUSBP9, LOC100653061, ZNF652

Compound: dexamethasone
